# JOSD2

Organism: Homo sapiens
Source: Harmonizome dataset CM4AI KOLF21J CRISPRi Gene Perturbation Atlas
Set type: gene perturbation
Association: gene-gene perturbation associations by differential expression of gene A following perturbation of gene B
Measurement: gene expression by RNA-seq

Josephin domain containing 2. This gene encodes a protein containing a Josephin domain. Josephin domain-containing proteins are deubiquitinating enzymes which catalyze the hydrolysis of the bond between the C-terminal glycine of the ubiquitin peptide and protein substrates. Alternatively spliced transcript variants encoding multiple isoforms have been observed for this gene. [provided by RefSeq, Jul 2012] (NCBI Entrez Gene Database, 126119)

Increased expression (214):
TMEM212, TRIM15, PDIA2, TMEM151A, SSTR1, GLYAT, DDN, CCNB3, SPDYE4, CCL5, BTC, CYP2A13, ZACN, SLC6A4, NPAP1, WDR87, ZNF492, SDR9C7, ENTHD1, OR52A5, IL22RA1, FOXR1, KCNJ9, CRH, IL2RB,
DIO3, GALR3, ASGR2, SLC10A5, CENPK, SGCG, WFDC13, CD69, KCNE4, PAX6, PAX7, SLC15A5, SLC23A3, REN, TRIM77, SLC9C2, F7, RGPD4, ISLR2, TBX20, LOC122394732, SLC7A13, MT3, UNC93A, ROPN1B,
RAX2, AANAT, GPR33, PNLIPRP2, PNLIPRP1, IRAG2, TLE7, LOC124906892, SPATA31G1, EPCIP, FAM240C, WASL-DT, CLEC20A, STPG3, H2BW2, JAML, IFIT1B, SAG, IL3, SP140, AXDND1, DSG1, OR7C1, CLDN5, ARL5C,
KLHL33, RS1, FBXW10, GZMM, ASB5, MYPN, OR52E6, KCND3, GPR83, MPPED1, SASH3, PGLYRP2, CELA2A, FPR1, LKAAEAR1, SLC6A13, MBOAT4, C10orf120, KLK6, SPATA9, LRRC15, TMIGD3, TBC1D26, SCNN1D, FUT5,
TRPM5, GSTA5, B4GALNT1, BCAS1, ZBED6, VAX2, PRF1, DNAJB13, C11orf16, SULT2A1, CCDC179, COL17A1, CLRN2, WNT7A, HHLA2, BTNL9, KLHL6, SV2C, ANKS4B, P2RX1, CSTA, KCNA6, FOXP3, MSLN, NAT2,
SERPINB5, KCNA5, MMP12, KCNK15, GPR179, CCNA1, OXER1, CXorf58, TEX29, VWC2L, LY6G6C, MZB1, CFB, KIF12, C5orf46, MOBP, ANGPTL3, PRSS38, PRSS33, GPR62, PSG8, CCNI2, CIB4, TEX35, SDSL,
GREM2, HMGB4, SHBG, GREM1, ADAM29, PPP1R37, KLF6, ZNF547, SCARF1, FGGY, CAPRIN2, AGAP5, TRIL, SLC26A8, DEPDC1, AMBRA1, EBAG9, TCF19, KSR1, TNKS2, BPGM, PC, EMC9, SIGMAR1, SMC1B,
LDAF1, IFT88, RASA2, LRRC61, CBX8, NOL8, PLB1, VXN, H3C13, PSENEN, SHPK, PANK4, SMYD3, MADD, CYP27A1, IL17RC, FAM149B1, DST, FJX1, GRAMD1C, GABRQ, PPP4R4, ZNF850, ESPNL, PHYHIPL,
MARVELD1, CHCHD3, SLC16A6, SMC6, NAV3, BCAS3, RBM47, P3H4, MTHFD2L, MMP16, TEAD3, ELP2, SETD4, C1orf74

Decreased expression (98):
- ZNF726 (zinc finger protein 726)
- BMP3 (bone morphogenetic protein 3)
- HLA-DPA1 (major histocompatibility complex, class II, DP alpha 1)
- THSD1 (thrombospondin type 1 domain containing 1)
- MYL7 (myosin light chain 7)
- CPTP (ceramide-1-phosphate transfer protein)
- AADACL3 (arylacetamide deacetylase like 3)
- TMEM45B (transmembrane protein 45B)
- GALNT15 (polypeptide N-acetylgalactosaminyltransferase 15)
- RNF222 (ring finger protein 222)
- ADIRF (adipogenesis regulatory factor)
- FAM216B (family with sequence similarity 216 member B)
- PTH2 (parathyroid hormone 2)
- SLC2A9 (solute carrier family 2 member 9)
- MDK (midkine)
- LTF (lactotransferrin)
- CKM (creatine kinase, M-type)
- SIX3 (SIX homeobox 3)
- LRRC73 (leucine rich repeat containing 73)
- EGFL6 (EGF like domain multiple 6)
- DCAF4L1 (DDB1 and CUL4 associated factor 4 like 1)
- LYST (lysosomal trafficking regulator)
- PEAR1 (platelet endothelial aggregation receptor 1)
- PRSS55 (serine protease 55)
- GOLGA6B (golgin A6 family member B)
- TSPAN16 (tetraspanin 16)
- CFAP61 (cilia and flagella associated protein 61)
- PCDHA13 (protocadherin alpha 13)
- CBX4 (chromobox 4)
- SYNPO (synaptopodin)
- EXTL1 (exostosin like glycosyltransferase 1)
- VWA3A (von Willebrand factor A domain containing 3A)
- TTLL11 (tubulin tyrosine ligase like 11)
- KCNK7 (potassium two pore domain channel subfamily K member 7)
- WFDC1 (WAP four-disulfide core domain 1)
- EML3 (EMAP like 3)
- IFT25 (intraflagellar transport 25)
- SUMO1 (small ubiquitin like modifier 1)
- INHA (inhibin subunit alpha)
- SATB2 (SATB homeobox 2)
- MIPEP (mitochondrial intermediate peptidase)
- METTL27 (methyltransferase like 27)
- KBTBD7 (kelch repeat and BTB domain containing 7)
- NPIPA5 (nuclear pore complex interacting protein family member A5)
- CAP2 (cyclase associated actin cytoskeleton regulatory protein 2)
- BACE2 (beta-secretase 2)
- TDG (thymine DNA glycosylase)
- NUCB2 (nucleobindin 2)
- NAV1 (neuron navigator 1)
- FGF16 (fibroblast growth factor 16)
- RIN1 (Ras and Rab interactor 1)
- POGK (pogo transposable element derived with KRAB domain)
- PSD4 (pleckstrin and Sec7 domain containing 4)
- ASTE1 (asteroid structure-specific endonuclease 1)
- SGSH (N-sulfoglucosamine sulfohydrolase)
- PRDX4 (peroxiredoxin 4)
- FLYWCH2 (FLYWCH family member 2)
- PTAFR (platelet activating factor receptor)
- ABHD15 (abhydrolase domain containing 15)
- RABGGTA (Rab geranylgeranyltransferase subunit alpha)
- ZNF224 (zinc finger protein 224)
- CDK5 (cyclin dependent kinase 5)
- ZNF75A (zinc finger protein 75A)
- UBE2M (ubiquitin conjugating enzyme E2 M)
- MFHAS1 (multifunctional ROCO family signaling regulator 1)
- NDUFA3 (NADH:ubiquinone oxidoreductase subunit A3)
- LDLR (low density lipoprotein receptor)
- RIN2 (Ras and Rab interactor 2)
- OR52A1 (olfactory receptor family 52 subfamily A member 1)
- SPA17 (sperm autoantigenic protein 17)
- RPL23A (ribosomal protein L23a)
- ADARB1 (adenosine deaminase RNA specific B1)
- BLZF1 (basic leucine zipper nuclear factor 1)
- VPS13D (vacuolar protein sorting 13 homolog D)
- POLD3 (DNA polymerase delta 3, accessory subunit)
- FMC1 (formation of mitochondrial complex V assembly factor 1)
- SEC61G (SEC61 translocon subunit gamma)
- CCT5 (chaperonin containing TCP1 subunit 5)
- RAPGEF6 (Rap guanine nucleotide exchange factor 6)
- QSER1 (glutamine and serine rich 1)
- ANKRD33B (ankyrin repeat domain 33B)
- BNIP1 (BCL2 interacting protein 1)
- NDFIP1 (Nedd4 family interacting protein 1)
- UBTD1 (ubiquitin domain containing 1)
- TOMM5 (translocase of outer mitochondrial membrane 5)
- LCMT1 (leucine carboxyl methyltransferase 1)
- TIMM29 (translocase of inner mitochondrial membrane 29)
- CD47 (CD47 molecule)
- RBPMS2 (RNA binding protein, mRNA processing factor 2)
- FAM156A (family with sequence similarity 156 member A)
- LRSAM1 (leucine rich repeat and sterile alpha motif containing 1)
- CCDC74A (coiled-coil domain containing 74A)
- PTRH1 (peptidyl-tRNA hydrolase 1 homolog)
- PSMD14 (proteasome 26S subunit, non-ATPase 14)
- COX20 (cytochrome c oxidase assembly factor COX20)
- RPS27A (ribosomal protein S27a)
- TBC1D25 (TBC1 domain family member 25)
- IRF2BP1 (interferon regulatory factor 2 binding protein 1)
